Set: Artemether-74 mg/kg in Corn Oil-Rat-Liver-3d
Species: Rattus norvegicus
Database: Enrichr library DrugMatrix
Set type: genes differentially expressed in rat or human cells and tissues after a compound
Resource: https://ntp.niehs.nih.gov/drugmatrix/

Up-regulated or higher (294):
Oplah, Tmem97, Mrpl30, Cd14, Chka, Ddx6, Aifm1, Mrps7, Chpt1, Tfam, Insig2, Gsta2, Apoe, Chst10, Amfr, Trir, Fdft1, Pbld1, Pacc1, Psmb7, Gclc, Dnpep, Snx3, Mvd, Mrpl41,
Nsun2, Etfb, Mal2, Stmn1, Sod2, G6pc1, Cdv3l1, Creg1, Apoa1, Pex5, Anp32a, Cxcl12, Rida, Cyp2c11, Arap1, Minpp1, Tmem14c, Ephx1, Gk, Nop9, Gstm1, Gsta3, Cd302, Pnpla2, Pxmp2, Cdc5l,
C5l1, Hmgcs1, Psme4, Immt, Acss2, Gpnmb, Atp5pb, Dars1, Hrg, Pah, Slc22a18, Rps19, Fgf2, Nme1, Sigmar1, Aox1, Tst, Ugt2b15, Isca2, RGD1565157, Cxcl9, Tpt1, Atp5f1a, Hprt1, Sdf4,
Gusb, Tyrobp, Sccpdh, Dpys, Grhpr, Cpq, Ssx2ip, Comtd1, Cyp51, Cyp3a23-3a1, Cyb5a, Rab5if, Rtcb, Nudt4, Helz2, Mogs, Tmem135, Net1, Cox7b, Cyp2c6, Rps3a, Myh9, Serp1, Hmgn1, Gckr,
Atp6v0e2, Cdh17, Lrp1, Ahcy, Eef1b2, C1qbp, Adora3, Cdh1, Psme2, Azgp1, Fads1, Txn1, Akr1d1, Pcbp1, Wbp2, Vtn, Tmem150a, Mrpl9, Rpl21, Tm4sf4, Smpdl3a, Sptbn1, Mgst1, Tsc22d3, Mrps28,
Son, Ldha, Cycs, Stac3, Eif3a, Urah, Eef2, HSD3B, Ctsc, F5, Gstt3, Pon1, Orm1, Lamp1, LOC120102456, Slc40a1, Atp6ap2, Hmga2, Slc37a4, Ugdh, Fbxw5, Atp5mc3, Mrps35, C4bpa, Cp,
Clta, Pmvk, Msrb1, RGD1564906, Hadh, Selenop, Srrm2, Ndufaf8, Rdh16, Sert1, Akr1c14, Cth, Sub1, Pck1, Slc25a10, Mif, Park7, Eif2s1, Bckdhb, Rbbp7, Rnf130, Gnai3, Usp18, Atp5mc1, Pdia5,
Csgalnact2, Slc22a1, Ptgr2, Slc27a2, Hibadh, Acadl, Pold4, Vdac2, Pccb, Mrps16, Plg, Tars1, Map2k5, Nqo1, Timm8a1, Upb1, Ywhah, Pdia3, Glod5, Sult1e1, Gcgr, C3, Ndufb10, Sod1, Polg,
Cyp3a18, Nnt, Mpc1, Ddc, Cbs, Pgrmc1, Oas1k, Stt3b, Litaf, Ppp1r3c, Snx5, Psmc1, Kdelr1, Cmtr1, Anpep, Diaph1, Atp5f1c, Znrf1, Cdc50a, Esd, Ubl3, Aif1, Mrps23, Marchf6, Enc1,
Arg1, Nit1, RGD1309362, Clic2, Fth1, Tbca, Alcam, Akr1a1, RGD1565889, Mrpl16, Psmb4, Rpsa, Msmo1, Napa, Ak2, Reep6, Adi1, Hspe1, Guk1, Aldh6a1, Fabp1, SULT1C1, Pon2, Selenbp1, Itpr3,
Sdhb, Kank1, Araf, Rcl1, Grpel1, Ccs, Sc5d, Popdc2, Rbis, Itih3, Pfdn5, Psme1, Septin9, Anapc11, Pnrc1, Ebpl, Akr7a3, Fam120a, Lcat, Crot, Asgr1, Wbp1l, Sephs2, Tacr1, Ppa1,
Mtarc1, Psmb10, C9, Echs1, Tat, Rpl39, Gbe1, Depp1, Vmp1, Pyroxd2, Cyp2a2, Auh, Ube2l6, Slc39a8, Mrpl11, Notch2, Cfi, Tceal8

Down-regulated or lower (306):
A2m, Aadac, Abcb11, Abhd14b, Abi1, Acaa1b, Acaa2, Acad8, Acat1, Acly, Acox2, Acsl4, Adh1c, Adipor2, Adra2b, Adtrp, Akap4, Alas2, Alb, Aldh3a2, Amacr, Anapc5, Ang, Apoa2, Apoa5,
Apoc1, Arf5, As3mt, Asgr2, Asic3, Atp5mc2, Atp5mf, Atp5po, Atraid, Avpr1a, Baat, Banf1, Bpgm, Bri3, C1galt1c1, C1h19orf12, C1qc, C1s, C5h1orf210, Ca3, Carhsp1, Cavin3, Ccl6, Cd1d1, Cd36,
Cdo1, Cenatac, Cept1, Ces1c, Ces1e, Cideb, Cisd1, Cisd3, Cmbl, Col18a1, Comt, Cops9, Coq9, Cox5a, Cpb2, Cpn1, Ctsh, Cyp17a1, Cyp1a2, Cyp2c22, Cyp4f6, Cyp7a1, Dapk1, Ddx27, Degs1,
Dgat2, Dhrs1, Dio1, Dmgdh, Dnajc15, Dus1l, Dusp2, Dusp7, Ebp, Echdc1, Echdc2, Ehhadh, Ei24, Eif3h, Eif5, Emc10, Emc3, Enpp3, Ephx2, Ethe1, Etnk1, F10, Faap24, Fabp7, Fcna,
Fem1b, Fetub, Fgb, Fgf9, Flna, Fmc1, Fmo1, G0s2, Gabarap, Gamt, Gc, Gchfr, Gdf15, Gdi2, Ghdc, Gjb1, Gls2, Glul, Gnmt, Haao, Hacd2, Hacl1, Hadhb, Hal, Hao2,
Hebp1, HIAT1, Hmgb1, Hnrnpk, Hp, Hpn, Hsd17b2, Hsd17b6, Hspa5, Hspb3, Ibsp, Icam1, Id3, Idi1, Igfbp2, Inmt, Itm2c, Jtb, Katnbl1, Kcna2, Khk, Klc4, Klkb1, Lage3, Lamp2,
Ldhal1, Lipc, LOC120101643, LOC498277, Lrp11, Luc7l2, Map4k3, Mbl1, Mdh2, Micos10, Mpst, Mrpl17, Mrps12, Mrps5, Mst1, Mtarc2, Myd88, Ndufb11, Ndufb5, Ndufb7, Ndufs2, Ndufs7, Nedd8, Nipsnap1, Nlgn2,
Nme2, Nptxr, Nr1h3, Nr1h4, Nrep, Nsdhl, Nup35, Nupr1, Ola1, Oser1, P4hb, Papola, Papolb, Pdlim1, Pecr, Pef1, Peli1, Pemt, Perp, Pgap6, Pgk1, Pgls, Pigr, Pklr, Plaat3,
Pld2, Pnrc2, Ppp4r3a, Prdx4, Prelid1, Prlr, Prodh1, Prodh2, Prph, Prr14, Psma2, Ptgis, Pts, Pttg1ip, Rack1, Rai14, Rarres2, Rbp1, Rnase4, Rnasek, Rnf128, Rnls, Rpl12, Rpl18, Rpl23,
Rpl32, Rpl35a, Rps10, Rps15, Rps17, Rps20, Rps8, Rraga, Rrp7a, Rsl1d1, Samm50, Sars1, Sec22b, Selenof, Serf2, Serpina11, Serpina3c, Serpina3m, Serpina3n, Serpina7, Serpind1, Serpini2, Shmt2, Slc10a1, Slc22a7,
Slc25a25, Slc25a30, Slc38a3, Slco2b1, Slpi, Smad5, Smim7, Smpd1, Snrnp25, Snw1, Sparc, Spcs3, Spon2, Spp2, Srd5a1, Srm, Srsf5, Ssna1, Ssr2, Stard10, Sult1a1, Sult2a1, Tarbp2, Tgoln2, Timm10,
Tln2, Tmcc2, Tmed10, Tmed7, Tmed9, Tmem176a, Tmem256, Tnfrsf9, Tnfsf12, Tram1, Trap1, Trappc13, Tsc22d1, Tspan12, Tuba1b, Tubb4b, Ugp2, UGT1A6, Uqcrh, Urod, Use1, Vdac3, Vegfa, Vkorc1, Vps29,
Vps51, Wfdc2, Wsb2, Ypel3, Zfand6, Zfp36l1
